Organism: Homo sapiens
Source: Harmonizome dataset Tahoe Therapeutics Tahoe 100M Perturbation Atlas
Set type: drug perturbation
Association: gene-drug perturbation associations by differential expression of gene following drug perturbation
Measurement: gene expression by RNA-seq

Increased expression (100):
EEF2, ERO1A, PABPC1, HSP90B1, CITED2, HSPA5, NFAT5, GLI3, IMMP2L, SHC1, ZBTB20, CRIM1, HSP90AB1, RBPJ, ATOSA, HSP90AA1, EFNA5, BMP10, EPS8, HNRNPA1, RPLP0, GNAS, BZW2, CALR, P4HB,
HSPD1, FTL, TSC22D1, HMGA1, FTH1, SMC3, MTF2, GCNT1, TMBIM6, PFN1, AGO2, PPP1R9A, SEMA3A, SLC38A2, HEG1, AKAP12, TRERF1, PPM1L, PDIA6, PCBP2, TXNIP, DPH6, HSPB1, FHIT, NCOA3,
TNFRSF11B, VIM, SEC61A1, CPED1, PDIA3, MORF4L1, CNOT6L, DNAJB11, S100A4, DENND4C, SERPINE1, TAPBP, LOXL3, MYADM, SLX4IP, SRSF10, STT3B, KIF5C, SCAF11, VAPA, NBEA, SLC25A6, EMP1, TMEM158, NFIL3,
GSPT1, EXOC4, TNRC6A, MBNL2, WARS1, PER1, RAD51B, MED17, SF3B1, PHLDA1, H1-0, PLOD2, CANX, BTBD3, RHOA, SYF2, LMCD1, SMURF2, FAM162A, QKI, DCUN1D1, FN1, DNAAF3, SLC25A36, SNX9

Decreased expression (100):
PTMA TMSB4X PDE4D AHNAK ITGB1 GAPDH MKI67 CCND1 GOLGA4 ADAM10 EZR RPS6 FLNB GBE1 RPS2 SQSTM1 DSCAM GPHN EXT1 PKM TXNRD1 USP34 CAMTA1 RPS8 TEAD1
ZFAND3 ANK2 TPT1 RPL37A HIVEP2 MINDY2 RPL26 ARHGEF10 RPL19 ERC1 ASCC3 VPS13A CENPF SMNDC1 BRD2 HSPA9 HNRNPU RTN4 TTC3 CACNB4 ANLN AGAP1 RPS12 EIF1 TUBB4B
TASOR2 LOC112694756 RPL11 PRRC2C TRIM44 PRELID2 SRRM2 CARS1 BNIP3 SPTAN1 ANKRD36 NUCKS1 RUNX1 RPL9 PDE4B TTC28 CLTC NPAS2 HJURP PPP6R3 TAS2R14 RRBP1 COG5 TMF1 UBC
MAP4 FBXO11 JMJD1C YEATS2 EEF1A1 BTAF1 DIAPH3 IARS1 MAPK8 EIF4A2 RPS13 NIPBL B2M RPL7 RFC3 RPS3 ANXA3 RBM6 GOLGB1 H1-4 MYO5C ZC3H11A PHF3 ZNF217 DNAJC5

Gene set: Sapanisertib_SNU-1
Sapanisertib perturbation in SNU-1 cell line (Tahoe Therapeutics)
